Experiment: TCF3 KO MOUSE GSE26788 CREEDSID GENE 1545 UP
Species: Mus musculus (genes given as human orthologs)
Database: ChEA3 benchmark signatures
Content: genes that go up after a single transcription factor is knocked out, knocked down or overexpressed (GEO study)

Genes (158):
KRTAP4-6 STS PRR5 GSC2 MTHFD1L GDAP1L1 SPRR2E DCPS SNAPC5 SNRNP35 P2RX4 TUBG2 CTRB1 GLT8D1 FGL1 RAB9A TAPBPL FRS3 MT-ND4L FAM171A2 S100A1 JUNB UPF3A RPS8 HSCB
SMG9 RPL26 TIMM8B EVA1B IRX4 CAPN5 ANGEL1 PCGF1 AARS2 PIN4 RPL35 SSBP4 CLSTN3 TMSB10 CFTR ACAP3 CLK3 MAVS TLE6 DYRK1B TBC1D10C RPS27A NACA GAS5 CMKLR1
TSR3 DRD3 PPP2R5B KRTAP6-1 TATDN1 KCNA7 SEBOX GIPC1 ITGA7 FKBP2 DOP1B SULT1A1 SACK1H TIMP4 DCAF12L2 POLR3K CADM4 LY6G5B LGALS1 HMGN5 H1-8 ENOX1 CCDC97 SAA1 KRTAP5-4
SND1 HLF GSDMD CEP128 CCT7 ATP7B PSME3 EXOSC2 MIIP WDR46 SEC24C CDKN2C NPFFR2 FSCN3 LARS2 PIGT MYBBP1A WDR6 FGF8 YBX1 RPL3 ACTR1A NGB MID1 CREBL2
KRTAP21-1 KRTAP5-1 ELFN1 LRP5 GIPC3 MTNR1B PIGQ PCDHB18P TMEM171 PIF1 CSF2RA SELENOM SLC25A38 COX6C VEGFB SHC2 ITGB3 SEMA6B RPL17 CD70 CPLX1 EAF2 SAMD10 SPRR2B KRTAP6-3
UQCRH POP4 PTPRZ1 CLDN15 BOP1 NOSIP TBL1XR1 ADGRA2 KRTAP9-1 RPS24 MAST4 HSPA5 EIF4G3 RSL24D1 P2RX2 PRH1 PRCP LZTR1 PYCR2 MEX3A FBXO5 HTRA2 H3-3A SLC66A2 DGKA
GNB3 CCIN HK3 MYOM3 GUCA1B SDR42E1 MCTS1 PRX
